# GPR31 knockdown 96h HT29

Organism: Homo sapiens
Source: Enrichr library L1000 Kinase and GPCR Perturbations
Set type: genes differentially expressed after knockdown, knockout, mutation or overexpression of the named gene
Resource: https://clue.io/

Up-regulated or higher (300):
HTR4, IL17A, PDGFB, RAP1GAP, ZNF571, C13ORF41, PBX2, SRPK3, ATP8B3, ACTR10, MAPK11, P2RX2, ZIC4, SP4, ARL4D, NECTIN2, TTC31, STAMBPL1, RAVER2, HS3ST3B1, PDC, AP4M1, ADCY10, ACOT11, KCNJ13,
MMP26, HLA-DOA, SP3P, HDAC2, UBTD1, SFT2D2, LPAL2, EDRF1, EEF1AKMT2, RRH, RDH16, MALT1, TLL1, HTR2C, SOCS3, IFNA10, MED14, GFRA2, RAB7A, NOX3, ITSN2, ASAP1-IT1, B3GALT1, CLSTN3, ITIH4,
MAGEB3, SLC18A1, KRT37, ZSWIM8, NUDT7, APAF1, U2SURP, DNM1L, ADAMTS7, FBXO22, PPP2CB, KLHL29, MLL4, TONSL, HCN2, HPSE2, ADAMTS13, SFRP5, IARS2, ATP8B2, PPAN, MAGEL2, PEX13, AP4E1, ZNF10,
SDHB, TRAPPC3, PLD2, TCP10L, GID4, TSC22D2, SPINT3, ICA1, TBX2, FASLG, NMT1, UBA6, SLC6A2, TNIP2, APOBEC3G, SARDH, CYP2A7P1, LOC257152, LCAT, ARSB, GNAT1, ZXDB, TNXB, LAMA1, KLHL28,
LZTS1, RPL23A, MSH4, ATXN3, ASIC2, COLQ, AOC2, CNGB1, RBM42, CHRNB4, PEF1, TTLL3, GARNL3, SARS2, FAM114A2, GBF1, KPLCE, ASMT, L3MBTL1, HECTD4, PA2G4, CD72, ITGB3, TCHH, UROD,
SGCA, CDK5R1, SREK1, N4BP2L1, AMOT, SBNO1, KPTN, SLC45A2, EXOC6B, ZNF3, RPS19, SEC24D, CMTR1, SPACA1, VENTXP1, RELB, ULK4, DNAJB12, ELAC1, CPNE7, GNL3LP1, TBKBP1, PAPOLG, TRA2A, GRIK2,
FOXE3, MTRF1L, RIPPLY3, USP11, ENSA, ZFY, ROBO4, PCIF1, HPS6, FBXO24, GPR32, TUBA8, CABP2, CYTH3, KLF8, SMAD9, TRAFD1, FRMD1, RASGRF1, MMP27, CASP9, HUWE1, PSORS1C1, USP14, PIK3R4,
BTN2A2, CUEDC2, TAAR3P, GOLGA6A, TIAM1, BAP1, VHL, CTAGE1, CEBPB, WDR59, GP6, CADPS, EFNB1, CTAGE11P, ALOX12B, DCTN2, MLNR, SLC2A11, ITGB8, FOXD2, ALOXE3, GLRA1, DLL3, TIAL1, OVOL2,
TAFAZZIN, NIN, DDI2, HCRTR1, BTBD7, LOC646934, LRRN2, SNTB1, CDY1, CFAP68, ILK, GHSR, GLRX3, SLC35F5, RBMS2, FASTKD4, OR12D2, LYRM9, USH2A, TLX2, PPARD, LRCH1, GHR, MIR600HG, CDKN1A,
URM1, TAS2R7, INTS3, PIK3CG, GTF3C3, CCT8, POU3F1, PRKCQ, LOC729799, GTF3C4, RHBDD3, ANP32CP, PCSK6, HIF3A, LPA, NPHP1, ACHE, HIF1AN, MORC3, TLE1, KEAP1, RPS3, SERPINA7, SOX30, PREX2,
PPP1R13B, CAMK2G, DCAF6, LOC100287590, AFF3, IL9R, FBXO4, GDPD5, URB1, NSUN7, MTMR10, SIX6, GIT2, ZNF518A, XCR1, GNRHR, DNAJC4, CD22, DCTN1, TARBP2, PGK2, RBM26, PI4KB, SLC6A5, TBC1D22A,
CBLB, CDKL5, RC3H2, FOXN1, LOC1720, OR7E19P, PRKAG2, PIGA, CHRNA6, CXCR5, CHRND, RFX3, PTPN22, MICALL1, ELF2, ZFX, INPP5K, SMO, FAM224A, CAND1, CDKN2D, AGFG2, TAAR2, TEX15, DSTYK

Down-regulated or lower (300):
OMP, CEP41, TLL2, NDUFAF7, CYB561, ZBTB6, NAG18, TAF4, PAX7, MYT1, KCNA2, RAI1, KRT76, RHOT2, NTN1, AKAP5, DRD2, KNOP1, FRMD8, EIF3F, EVI5, ZNF287, LRRC8B, APC, GABRA3,
PCDHA2, NSD3, DLG2, SCN10A, EMX1, H2AP, GPR37L1, LOC100129648, LMX1B, MAU2, HSPA8, IL5RA, FOXL1, ADARB2, SLC39A9, RER1, TEX13B, CLSTN1, XYLB, CCNB2, MINDY2, UBOX5, SGF29, TNR, TRPC7,
ACTR8, DMRT1, SPATA1, RPS14, MC2R, RPL32, TRIM3, COG2, KIR3DX1, RAD51, ZNF484, ANKMY1, MRPL20, IL22, SNTB2, CDC25A, SIK2, FAM20B, PLAAT2, DBF4B, PTK2, BMP8A, KLHL35, TBX6, RPS13,
TRPM6, RIMS1, MTRF1, SAR1A, SYT12, MRPS18C, CNKSR2, CSNK1G1, CALM2, NIPAL3, PLCB2, CT55, LOC100131510, MFAP3, OGFOD2, PIAS4, SSTR4, ARHGAP1, AGAP2, NR6A1, RBBP9, SLC35A1, GOSR2, KMT2D, PIWIL2,
GOLT1B, HDAC11, ZNRF4, CEACAM3, CNOT4, LINS1, PRAMEF11, KCNC1, UMPS, TTC22, PAK5, SLC25A14, TPSG1, CYP2U1, SRSF2, PDE12, DNAH7, LINC00472, AMELY, BTG4, GPATCH4, NCR1, QPCTL, RPS24, NTRK3,
CCDC57, FZD8, VPS53, TRPC2, JPT2, ADAM18, ZNF696, DNAAF8, KIAA0408, ERP44, ZNF253, ZBTB7A, CNTN2, SLC11A1, STUB1, SHH, PARD6B, BIN2, SIRT5, CRK, SCAND2P, PTPN9, HTR1B, TBR1, RNF25,
CCDC40, DDRGK1, PCDHGA9, RPL35A, SLC9A3, GJA9, KCNH1, ABCC9, H1-1, TIMP1, MGAT5, KCNJ9, MBOAT7, PLAC4, LIM2, POMT2, GRIA3, TEX10, MT4, EXO1, MED31, HTR2A, LINC01565, DLGAP2, RNF111,
PRDM9, HYDIN, DRD4, CDKL1, KIAA0319, LGALS4, RBMXL2, PLEKHH3, PITPNM3, EPHA1, PCNA, TNNI3K, TOP3A, SLITRK2, JMJD6, RRP9, ZNF391, IDS, GALR1, ZNF79, RASA3, ALOX12P2, FMO6P, ZHX3, PAPPA2,
CFAP46, TSSK1B, PKNOX1, IFT54, CPLANE2, DLGAP1, PART1, PMS2P4, VPS28, RPL13, PHGDH, DPYSL4, GBX1, DNAJC16, ZNF442, HAP1, SH3GL3, KLHL25, VIPR2, CDADC1, CEACAM4, NDUFAF5, HOXA6, BRD3OS, CACNA1B,
RPS12, TEX13A, AURKA, CCKAR, CHRNA4, LMTK2, KIF25, KIF26B, KIF5C, DGKQ, PSME3IP1, LOC220077, HNF4A, PIAS1, PKD2L1, SPTLC3, CRYGA, ZNF322P1, CACNB4, TEX28, EXTL1, SPDEF, RAB3A, TCF20, FIRRM,
CA5B, NKAIN1, ANKRD26, NEK11, KCNQ4, USP22, ZNF771, PRDM16, GLRA2, GNAT2, KRT8, C11orf16, ACRV1, SYN3, KCNJ14, ADAM22, CDH20, MPL, SUV39H2, KLHL1, NCLN, ZFR2, NOS1, ZFP2, NR2F6,
ADCY1, HTR3B, MAGEC2, NOVA2, ZNF16, CYP2F1, DLD, CAMK2A, EFR3B, NOP14-AS1, MYCNOS, KLF17P1, RPL24, RCVRN, KRT36, H3-4, DSCC1, ELP6, RAB26, RFX1, AAK1, SLC10A3, IRX4, BCAP29, NPAT
